Set: Memory Required Activin Morphogen GSE111717 1
Species: Homo sapiens
Database: Enrichr library RNAseq Automatic GEO Signatures Human
Study: GSE111717
Set type: genes differentially expressed between conditions of a GEO RNA-seq study

Up-regulated or higher (250):
ABCD1, AC009120.3, AC037459.4, AC093642.5, AC241377.1, ACKR3, ACTN2, ACVR1, ADAM28, ADAMTS1, ADAMTS5, ADCY10, ADGB, AGO1, AL136097.1, AL513122.2, AMIGO2, ANGPT1, ANKRD44, ARIH2OS, ASIC2, ASS1P12, AUTS2, BAMBI, BCL11A,
BHLHE40, BMP4, BMS1P10, BNIP3P11, C10orf90, CA10, CATSPERE, CAV1, CAV2, CBLN1, CCDC177, CCDC80, CCDC92, CDH6, CDIPTOSP, CER1, CFAP100, CH17-472G23.2, CHAD, CIBAR2, CICP27, CMKLR2, CMYA5, COCH, COL15A1,
CORO2A, CRYGB, CRYGD, CSF1R, CTC-435M10.3, CXCR4, CYP24A1, DACT1, DIO2, DYRK3, EFNB2, ELOVL2, EOMES, ETS1, ETS2, EVA1C, FAM157A, FAM167A, FAM90A2P, FAM91A3P, FANK1, FBXW4P1, FFAR4, FGF16, FGF4,
FGF8, FILIP1L, FLI1, FOSB, FOXB1, FOXQ1, FREM1, FZD10, FZD5, GAD1, GADD45B, GATA2, GATA3, GATA4, GJD2, GNA14, GPC4, GPC6, GPER1, GPR50, GRAMD1C, GRIA3, GRM6, GSTT2, GTF2IP23,
GTF2IRD2, HAS2, HEY1, HEY2, HHIP, HMGB3, HTN1, ID1, IER3, IL11, IL15, IL15RA, IL6R, INSYN2A, ITK, JUN, KCNK3, KIF6, KIFC3, KLK7, LA16C-306E5.2, LBP, LEFTY1, LEFTY2, LLNLF-176F2.1,
LPAR6, LRP4, LRRN2, LRRN4, LRRTM1, LYPD1, MACROD2, MAML3, MARCHF10, MIXL1, MMP10, MMP9, MROH7, NANOG, NANOGP1, NANOGP8, NECTIN4, NEDD9, NFASC, NIBAN3, NODAL, NOTUM, NOX4, NPFFR2, NPIPB5,
NRSN1, NUGGC, OPRL1, PCDH15, PCDH7, PDE1B, PDE4B, PDE4DIPP4, PDGFRA, PEDS1-UBE2V1, PHB1P9, PHLDA2, PIK3IP1, PITX2, PLK2, PLPPR4, PMEPA1, POLN, PPARGC1A, PPP1R16B, PRDM13, PRMT8, PROC, PROK2, PRR15,
PTCHD4, PYCR2, RARA, RERG, RGPD5, RGS11, RGS16, RHOB, RIMBP2, RP11-206L10.2, RP11-216M21.1, RP11-26J3.4, RP11-34P13.15, RP11-353N4.5, RP11-501C14.7, RP11-545A16.3, RP11-834C11.7, RP11-949J7.8, RP11-977G19.10, RP3-486I3.4, RP4-669L17.8, RP5-1000K24.2, RP5-1052I5.2, RP5-875O13.7, RPL23AP21,
SAMD11, SCARF1, SCNN1G, SEMA3E, SEPTIN14, SERPINB9, SGK1, SHANK3, SHISAL2B, SIPA1L2, SKOR2, SLC22A3, SLC6A2, SLC6A20, SLCO5A1, SMAD3, SMAD6, SMAD7, SMN1, SNORC, SOCS3, SOX5, SPAAR, SPAG8, STARD13,
STON1-GTF2A1L, STOX2, TBC1D3I, TBX22, TFAP2C, THBS2, TIMP4, TMEM215, TMEM63A, TNFRSF11B, TNMD, TSC22D3, TTC39C, TUBB6, ULK4P2, USP41P, VDR, VGLL2, VNN1, WFDC1, WNT3, WNT8A, WT1, ZDHHC8BP, ZPR1P1

Down-regulated or lower (250):
ABCG4, ABLIM3, AC255361.1, ACSS1, ADAMTS8, ADCY5, ADCY6, ADRA2A, AJUBA, AL078584.1, AL513412.1, AL513523.1, AL513523.2, ALG1L2, ALOX15, APLN, APOL1, ARHGAP23, ATOH8, ATP1A2, AXIN2, B3GNT3, BCL6B, BLOC1S5-TXNDC5, BMP6,
BNC1, BOC, BRINP2, BSND, BTBD17, C19orf81, C4A, CA11, CABP7, CATSPER4, CCDC13, CCDC33, CD247, CD300A, CD8B, CEACAM1, CFB, CH25H, CLDN18, CMKLR1, CNNM1, CNTNAP1, CSF1, CST11, CTD-2207O23.3,
CTD-2545G14.7, CXCL1, CXCL12, DADB-127H9.10, DBP, DDIT4L, DEPP1, DGKK, DKK2, DLEC1, DLX3, DPF1, DPYSL3, DRD3, DTX4, DYDC1, ECEL1P1, ECEL1P2, EEF1A1P26, EEF1A1P30, EFNB1, EGR1, EGR2, ENTPD3, EPHA6,
EPOP, EYA1, FGFBP3, FGFR1, FHAD1, FHDC1, FMO4, FNDC7, FOXJ1, FOXL2, FOXO6, FRMPD2, FUT2, FZD7, GAS1, GASK1A, GBX2, GFAP, GJA5, GPHA2, GRAMD2A, GREP1, HAS3, HCN4, HES3,
HPSE2, HSP90AB2P, HSPB8, HTR1A, HTR1D, ICAM1, ICAM5, IFI27, IL21R, IL4R, INKA2, ISCA2P1, ITGA10, KCNAB3, KCNC1, KCNJ8, KCNJ9, KCNN4, KCNQ4, KCTD1, KLF9, KLHDC7A, LGI4, LHX5, LRIG1,
LRMDA, LRRC10B, LRRC3B, LRRC55, MAP1A, MAP1LC3C, MAP3K12, MAP6, MAPKBP1, MAT1A, MERTK, MLLT6, MMD2, MMRN2, MOB3C, MRGPRF, MST1P2, MYCN, NAPSB, NFKB2, NGFR, NIPAL4, NOS1, NPR1, NPTX2,
NR4A2, NRG2, NUTM1, NXPH2, OLIG3, OSCAR, OTOG, OXCT2, OXCT2P1, PAPLN, PHLDB3, PHYHIP, PKDCC, PKP1, PLAUR, PMP22, PPP1R1B, PRICKLE1, PRRT4, PRSS22, PTPN5, PTPRH, PTX3, PYGM, RAB43P1,
RASA4B, RASGRP2, REM2, RHBDL3, RHD, RIPOR2, RNF39, RORC, RP1-27O5.3, RP11-12J10.3, RP11-136C24.3, RP11-146B14.1, RP11-216L13.21, RP11-295K3.1, RP11-302B13.5, RP11-425L10.1, RP11-467J12.4, RP11-548K23.11, RP11-613M10.8, RPL12P38, RPS3AP5, RPSAP70, RSPO2, SALL2, SCN2B,
SCN4B, SCUBE2, SERPINE3, SH2D3C, SH2D5, SHISA3, SHISAL1, SLC25A3P1, SLC29A1, SLC30A3, SLC8A3, SLITRK1, SMOC1, SMTNL2, SOX3, SOX9, SP8, SPATA31C1, SPATA31C2, SPATA32, SPECC1L-ADORA2A, SSTR3, ST8SIA5, SYNDIG1L, SYT2,
TBC1D3E, TCF24, TENT5B, TFE3, TFR2, TMEM35A, TMEM74, TNK1, TNN, TRIB1, TTYH2, TUBB2BP1, UBD, UNC93A, USH1G, VSTM4, VWA7, WSCD2, XXBAC-BCX105D18.9, ZACN, ZBTB7C, ZIC3, ZNF132, ZNF625-ZNF20, ZNF843
